# 3hr penicillamine

Organism: Rattus norvegicus
Source: Enrichr library TG GATES 2020
Set type: genes differentially expressed in rat or human cells and tissues after a compound
Resource: https://toxico.nibiohn.go.jp/english/

Genes (60):
Rnf138, Dusp6, Zfhx3, Fkrp, Bmyc, Irgq, Osgin1, ZNF25, Gck, Zfp143, Hyal3, Sbk1, Zfhx4, Cxcl1, Rnd3, Creg1, Uba5, Smarcd2, Tmed3, Rcan2, Prmt2ip, Dnajb6, Nek1, Hjv, Dnajb9,
Amigo3, Slc39a10, Ubtf, Alg2, Zc3h7a, Prrc1, Fitm2, Crebl2, Scaf11, Tfrc, Ticam1, Sec22b, Ugt2b1, Tmem39a, Arsb, Bmpr2, LOC102550246, Sppl2a, Coq10b, Eif2ak3, Mt2, Zbtb8a, S100a9, Klf2, Rt1-ec2,
Clec4a2, Ddhd2, Myorg, Pilra, Arfgap3, Ccnb1, Mgat2, 4933427D14Rikl, Slc30a1, Gmppb
